# esr1 21713035 mcf7 lof human gpl570 gds4061

Organism: Homo sapiens
Source: Enrichr library TF-LOF Expression from GEO
Set type: genes differentially expressed after knockdown, knockout, mutation or overexpression of the named gene
Resource: http://www.ncbi.nlm.nih.gov/geo/

Up-regulated or higher (335):
NOG, EPHB2, PLAU, DNAJB4, EPDR1, LOXL2, FGF1, TMEM69, BTG3, MAP1B, NEXN, IMPA1, MCAM, PRTFDC1, SLAIN1, ELAVL1, IFI16, PCNX4, TUT4, SDCBP, UBE2D4, ELL2, AI084610, PTX3, GBP1,
MXRA7, GOLT1B, DAB2, TGFBI, CYP26B1, GLIPR1, SERPINB2, FOXQ1, UBASH3B, MICAL2, IGFBP1, SH3TC2, TUBE1, CAV1, CTH, NAV1, IFI44, KLHL21, CDH4, UGT8, AJUBA, AGPS, GBE1, ENO2, SLC43A3,
CLGN, IRAK1BP1, CFAP251, CAVIN1, MUC15, LRRIQ3, PSMB8, STAC, FN1, TMEM45A, FNTA, CDA, ELK3, FRMD6, AK2, IPO7, ZSCAN18, HRH1, CLIC4, BCAR3, PALM2AKAP2, SLC2A3, 214110_S_AT, WSB2, DLEU2,
EPHA2, ARHGAP22, SH3KBP1, MT2A, LOC100506377, COMMD4, FBXO32, GFPT2, BCAT1, PRSS23, SRPX, PLA2G4A, OSBPL3, P3H1, KIFC3, FGFR1, ADGRL2, EVA1A, LINC02693, MDFIC, MSRB3, SUSD5, SERTAD2, APBB1IP, ZBTB18,
TAP2, FSTL1, NECAP2, GJA1, PEA15, GOPC, PRKAA2, AP1S2, NISCH, TPP1, BTBD19, SNAI2, ABHD14A, GLRB, CDK6, CAPN2, ATP6V0E2-AS1, GLYR1, WDR72, CD40, PYGL, SPRY2, EHD1, SPARC, SWAP70,
BE549909, LIX1L, TNC, STAMBPL1, LIMCH1, CAVIN3, ADCY7, CLMP, DNAAF9, CAPG, PLAUR, CCN3, BICC1, EMP1, CCDC80, RTN1, LOC645261, TFPI, CACNA2D1, ILF3, AK021804, PKIG, CELF2, PEX6, SH3BP4,
NAV3, FGF5, SAMD9, CXCL8, NAV2, DUSP5, HMGA2, HIGD1A, LCP1, OPTN, KLHL5, RIN2, AFAP1-AS1, MSANTD4, ZNF655, MARCHF4, RASGRF1, RHEB, RAB34, MCTP1, F8, CTSC, RPLP2, ZEB1, ARMCX1,
HIPK2, CALB2, FAM13A, SLFN12, LAMB3, MGAT2, ARHGAP18, SP100, DUSP6, ZMPSTE24, FLRT2, ARHGEF2, FERMT1, POPDC3, LMLN, ARHGDIB, IL7R, RPS28, SMARCA1, UBE3C, HTRA1, AKR1B1, PHLDB2, VEGFA, EDIL3,
CLEC2B, ARSJ, PGM1, CD44, ATP10D, UGCG, ADGRE5, KCTD14, ARHGEF18, PIK3C3, DNMBP, PRKCA, ETV4, TOR4A, PHLDA1, SRGN, GSTA4, GART, ETV1, KCTD4, MT1F, ARHGAP29, MAMDC2, SMURF2, CCBE1,
PATL1, ZNF468, ABCA1, AA496799, FHL2, LOC389831, TIMP2, CDC42EP3, TYW3, RNASEH2B, KLHL29, BIN1, E2F7, HSD17B11, CYBRD1, SDC2, DNAJB6, ASPH, ICAM2, ANXA1, RNASEH2C, EREG, PLAT, TUBA4A, VCL,
NLRP1, AKAP12, HSD17B12, UQCC1, NAGS, TRAM2, ME3, ETV5, GNA15, LHFPL6, AKT2, ETS1, SULT1C2, RAC2, ZDHHC5, EMP3, RGMB, COX7B2, ANTXR2, JPT1, SH3GLB1, SFTA1P, BTBD1, ACSL5, TIMP1,
CCDC88A, ADORA2B, CALD1, FAM216A, BAG2, PMAIP1, PLAAT1, COL12A1, ZBED5-AS1, MARCHF8, F2RL1, CMTM7, NIBAN1, TRNP1, IFIT1, AA708470, PDE2A, TMX2, EVI2A, NT5E, KHDRBS3, PNMA8A, IGF2BP3, CACNA2D4, SSR3,
APBA2, RALA, LETM2, AI862542, ADAMTS6, EGFR, CT83, LONRF3, CALU, SERPINE1, ACSL4, STK17A, NALF1, NMU, TMEFF1, LIMA1, TGFBR2, DUSP7, ZNF320, PLAC8, NPAS2, HERPUD2, RBMS3, MPP1, STC1,
SATB1, GSTO1, PRNP, S100A6, KRTAP2-3, CCDC50, USP53, S100A2, TEAD1, NUDT5

Down-regulated or lower (452):
1562821_A_AT, 216568_X_AT, 238646_AT, AA088446, AA631103, AA702143, ABAT, ABCA12, ABCG1, ACKR3, ACOT4, ACTG2, ADAMTS19, ADAP1, ADCY1, ADI1, AGR2, AI191905, AI224578, AI457984, AI580142, AI802969, AIF1L, AIMP2, AK021962,
AK3, AL117475, ALPK1, ANXA9, AP3S2, APMAP, APPBP2, AQP3, AR, ARF3, ARPP19, ASCL2, ASS1, ATOSA, ATP2C2, ATP8A1, ATP8B1, ATP9A, AW341473, AW665279, B3GALNT1, BC015429, BC033316, BC042378, BCAS2,
BCAS3, BE552208, BE672291, BEX2, BF740043, BG261385, BG288330, BICDL1, BID, BLVRB, BMP7, BPTF, BRINP2, BRINP3, BSPRY, C9orf152, CACNB3, CACYBP, CADM1, CBFA2T3, CBS, CBX2, CCDC170, CD24, CDC42EP5,
CDC50B, CDH1, CDS1, CEACAM5, CEACAM6, CELSR2, CEP15, CERS6, CIART, CKMT1A, CLDN23, CLDN3, CNNM4, COBL, CPAMD8, CPLX1, CPT1A, CRABP1, CRABP2, CRACDL, CRIP2, CRISP3, CRTC3, CSH2, CTNND2,
CTPS2, CXCR4, CXXC5, CYFIP2, DBI, DCDC2, DCPH1, DDR1, DEGS2, DENND2D, DHRS4-AS1, DLX1, DLX3, DNAJC12, DNLZ, DOCK8, DOCK8-AS1, DOK7, EARS2, ECI1, EEF1AKMT3, EEIG1, EFCAB11, EHD3, ELAPOR1,
ELF3, ELF5, EMB, EMCN, ENPP5, EPB41L5, EPCAM, EPN3, EPPK1, EPS15L1, ERBB3, ERG28, ESR1, ESRP1, ESRP2, FA2H, FAM110C, FAM220A, FAM50B, FBP1, FBXL16, FDFT1, FGFR2, FGFR3, FKBP11,
FOCAD, FOXD1, FUNDC1, FXYD3, FZD3, GABBR2, GADD45G, GAL, GALNT12, GALNT3, GATA3, GET1, GFM1, GFRA1, GHR, GLCCI1, GLDN, GNAS, GON7, GPD1L, GPNMB, GPR157, GPRC5C, GRB14, GRHL1,
GRHL2, GRTP1, GSTO2, GSTT1, GTF3C2, GUSBP15, H1-2, H19, H2AC25, H2BC5, H2BC8, H3C4, HADH, HILPDA, HOXA5, HPDL, HS6ST2, HS6ST3, HSPA1A, HSPB8, HSPD1, HUS1, ID2, IDH1, IDH2,
IDI1, IER5L, IGFBP2, IGFBP5, INHBB, INPP4B, IRX2, IRX4, JAG2, JTB, KBTBD7, KCNJ3, KCNK2, KCTD15, KHNYN, KLHL13, KLHL9, KRT18, KRT19, KYNU, LEPROTL1, LFNG, LHX2, LIN7A, LOC100128988,
LOC100507025, LOC100507372, LOC645722, LOC654433, LOC728342, LOC93622, LONRF2, LRG1, LRP3, LURAP1L, LY6G5C, LYPD3, LYSET, MAFB, MAGED1, MAGEH1, MAL2, MAP7, MAPK1, MARVELD2, MARVELD3, MATN2, MDM2, MEGF6, MEIS3P1,
MGMT, MLPH, MPC2, MPPE1, MPPED2, MPZL2, MREG, MRPL36, MSI2, MSMB, MSX2, MTARC1, MTUS1, MUC1, MYB, MYO1B, MYO1D, MYO5B, MYO5C, MYORG, NALF2, NAT1, NCAM2, NDUFB9, NEBL,
NEDD9, NETO2, NEXMIF, NOL3, NOTCH3, NOVA1, NPNT, NQO1, NRCAM, NSUN5, NUP210L, OLFM1, OSR2, P2RY2, PBX1, PCDH8, PCDHA1, PCDHB16, PCDHB5, PCP4, PDE4DIP, PDE9A, PERP, PI4KB, PIK3C2B,
PIR, PKIB, PLCB4, PLCH1, PLEKHF2, PMS2P1, PMS2P6, POF1B, PPFIA3, PPL, PPM1H, PPM1L, PPP1CB, PPP1R3D, PRDM6, PREX1, PRICKLE2, PRKCE, PRLR, PROM2, PRR15L, PRR5-ARHGAP8, PRSS8, PTGFRN, PUS3,
PXDN, PYCARD, QPRT, RAB10, RAB11FIP4, RAB15, RAB25, RAB26, RAPGEFL1, RBPMS, RERG, RET, RGS16, RHOD, RIMS1, RNASET2, RPUSD3, RSPH1, S100A14, S100A8, S100P, SACK1B, SACK1H, SCAF11, SCAND3,
SCNN1A, SCRN3, SELENBP1, SELENOP, SEMA3F, SERPINA3, SESN1, SFMBT2, SGCG, SIAH2, SIDT1, SIGIRR, SIVA1, SKIC8, SKP1, SLC12A2, SLC19A1, SLC24A3, SLC27A2, SLC35F5, SLC44A1, SLC46A1, SLC9A3-OT1, SLITRK6, SMA4,
SMIM14, SNAPC5, SNRNP25, SNX27, SPATA17, SPDEF, SPESP1, SPPL2A, SPTSSA, SQLE, SRD5A1, SRR, ST14, STON2, SULF2, SULT1A1, SULT2B1, SYK, SYNPO2, SYT1, SYT17, SYTL5, TACSTD2, TBC1D9B, TBL1X,
TBX2, TBX3, TC2N, TCEA3, TEKT4P2, TFF3, THNSL2, TINCR, TMC4, TMCC1, TMEM131L, TMEM150C, TMEM185B, TMEM248, TMEM45B, TMEM97, TMLHE, TMT1A, TP53TG1, TPD52L1, TPTE, TRAF3IP2, TRIM33, TRIM59, TRPM7,
TSPAN13, TSPAN15, TSPYL4, TSPYL5, TSTD1, TTC39A, TUBD1, TUSC3, TYRP1, UGT2B15, UNK, UPK3B, USP8, VAPB, VASN, VAV3, VPS37A, WASHC5, WDR5, WWOX, ZFP3, ZG16B, ZNF322, ZNF512B, ZNF599,
ZNF630, ZNF85

Study: GDS4061
